# GSE147876,GSE147877 4 V 0 ENZALUTAMIDE HUMAN

Organism: Homo sapiens
Source: Enrichr library RummaGEO DrugPerturbations 2025
Set type: genes differentially expressed after treatment with a drug or compound
Resource: https://rummageo.com/

Up-regulated or higher (616):
DENND2A, POLR2J, KIRREL1, DDC, MTFP1, HRNR, TSR2, ARAF, SYT4, RGS9BP, CCDC71, MOB3C, MAGEA10, SELENOW, ANKRD29, DNAH5, ABCC8, F8, TENT5A, DCLRE1B, NRP1, TTLL11, TLCD4, CHST15, WSCD1,
MAPKAPK2, RPS20, ZNF629, SMOC2, SORT1, LDOC1, NDUFA1, SLC1A4, PHTF1, CYFIP2, PKIA, EFCAB14, SDC1, TNS1, RBM3, BRSK1, BAMBI, FAM135B, PEG10, UBE2L6, CCDC80, RPS7, KLK2, SSR2, KIF16B,
UNC5B, TMSB4X, KCNG1, GLB1, B4GALT5, IGIP, DYNLT3, B4GALNT1, ADGRB2, DOK4, GSTO1, LIN7A, CCN3, NDUFAB1, GABRA3, STBD1, PBX1, PLA2G2A, SNX12, ACOT4, SERPINH1, SMC1A, WNK2, PSMB6, H3-3B,
BCOR, ATAD3C, CEP85, LAGE3, LOC102724428, PNRC2, CENPO, SMARCD3, UNC13D, PSMB4, EPHB6, ADARB2, TOR3A, ARHGEF19, AHNAK2, MAGED2, RRM2, TNFAIP2, TMEM18, ETF1, LYPD6, SLC25A21, HPGD, ANTXR1, ACTG1,
ZC4H2, KHDRBS3, CRTAP, NLGN1, HS6ST2, GJD3, LGALSL, KCNQ5, CXXC4, UBB, FAM169A, PFKP, GABRG3, GLI2, NCOA3, HMX1, PTPN9, MECP2, FNDC4, IAH1, SSR4, B4GALT2, PRKD2, CCDC74A, PLAAT3,
ARNT2, ALDH7A1, DUSP9, CORIN, CHRDL1, SZRD1, PRDX5, RTN4RL1, RND3, CAMK2N1, FBXO2, ZNF250, ADAP1, SUSD4, LIPG, ATRAID, PTBP2, FAM20C, KCNIP3, PARP1, TMSB10, LGALS8, RPSA2, LRRN1, ZNF385B,
MDN1, LLGL1, PHYH, MFSD6, SERPINI1, GAGE12F, LMNB2, SCCPDH, LIMK1, RPLP1, IGFBP2, MSN, ADRB2, MICOS10, PSRC1, GRB10, MEX3A, RASSF1, GPC3, OBSCN, UBE2E3, TTF2, NKAIN1, ANP32E, ZC3H12B,
LDLRAP1, ADIRF, PLXND1, GNAO1, STAC, IL17RD, BEX2, PMVK, CD24, CDC20, NPHP4, PHGDH, ZSCAN18, KLK4, DOC2A, TOMM7, TUBA1A, QKI, WNT5A, CNN2, CKS1B, GFRA1, ADD2, PCBP1, CHPT1,
HDAC1, MRGPRF, CNTN5, PDZD4, COA3, CKMT1B, ARHGEF17, MBOAT1, APBB1, PITPNM3, TENM2, SLC4A11, PINK1, PDE4DIP, RGL3, PRKCD, TNIK, ZFP36L2, HMGB3, RPL22, CAMK1, ENHO, IFT172, STIL, DNAAF3,
GRIN2C, CETN2, RPS27A, SLC4A8, UBL4A, GDI1, DTL, ASPNAT, MSI1, EFNB2, VTA1, ASPH, GPRC5C, TTC9, TRIM45, LZTS1, TEX15, DNAJC6, EFR3B, RPL39, XAGE1A, USP11, LBR, THNSL2, GHDC,
ITPRID2, CLSPN, SOD2, POLA1, OBSL1, PRAC1, COLEC12, HCCS, RASSF2, GAGE12G, WLS, SELENOK, DTD1, HTRA1, TCEAL2, MEGF6, MAP3K21, GLUL, MTX1, PLXDC2, CDH24, TMEM205, ETHE1, ITGB4, DTX3,
MARCKSL1, MATCAP2, RNF103-CHMP3, KHK, OGDHL, ADISSP, CD99L2, FAM120C, TGFA, ASAP2, KIF2C, FA2H, GSTT2B, NASP, KIF5A, UPF3B, CCT4, PDIA6, TRNP1, ADCY1, TSPAN7, ARHGAP31, CELSR2, ARAP3, TTYH2,
SELENON, CKMT1A, FGD1, CITED2, TMCC2, REEP2, ADCY8, CDK5, OTUD3, FBLN1, PRIMA1, SH3RF1, SIPA1L2, LYPD6B, UNC13C, FGF13, EPHB2, PDIA4, LAPTM4B, GALM, SMC6, TBX20, PHF19, EGLN3, SLC4A2,
CACNA1D, ZBTB47, TESK2, CBX2, IFIT5, MAGED1, OAT, PCBP4, SLC18B1, SLC9A5, METTL21A, MCC, LY6H, FBLN2, AREG, GSTM3, E2F1, POPDC1, POLR1B, SSTR1, BCORL1, NEFL, PARP2, RPS27, ADGRA2,
GKN1, GASK1B, PAX1, ATP1B1, NRSN2, TAGLN2, CTSV, CADM4, PHLDB2, XPR1, AMIGO1, EPCAM, CACNA2D2, AGBL5, NUP210, HACD3, RFWD3, GALNT14, LTBP1, UGT2B17, PNMA3, C1D, DENND5A, TENT5C, EPB41L3,
ATP2A3, FBXO44, NAT8, ADRA2C, HTRA2, SLC25A24, COL5A1, FAM131C, TSHZ3, ITGA1, NBDY, ALDH2, HPSE, MARK1, CNTN1, LRRTM4, IGFBP3, IGFBP5, EPB41L2, RPS12, ARHGEF25, RTL5, ISL1, TNNC1, CCDC74B,
MLF1, APH1A, SLPI, CFAP300, APLP1, FANCG, MCUB, FIGNL1, NDN, ELF3, COX7A2, HNF4G, SDC3, FGFR1, GOLT1A, PORCN, NPC1, PRKD3, MAST4, LMO4, C1orf53, EPOP, ATAD3B, SDC2, BRME1,
DHFR, STXBP5, BMAL2, DENND2B, SLC27A2, TP53I3, EDEM1, CYRIA, INTS3, BMP8B, RIMS1, EMC9, CCDC3, ZNG1E, RPL15, RPS21, KCNJ12, NIPA1, ST6GALNAC6, GGCX, KHNYN, CDC6, P3H3, ARHGEF26, PARP3,
ADAM23, HADHA, GPR137C, MAN1C1, ENO2, MMD, LRRN2, CCNB1IP1, GDAP1, SLC29A1, NEURL1B, PHC2, CLCN6, HINT1, PRDM13, NAP1L3, PPIH, RTKN2, SLC30A3, ACAA2, SLC25A15, SMIM38, IRF8, NME7, DEPTOR,
MUL1, CASP8AP2, ABLIM1, SLC4A4, ATG3, PLGLB1, TMEM214, CNIH4, WDR54, INKA2, ARK2C, CD274, FUNDC2, TMEM219, NCAM1, ZDHHC4, IL13RA1, RTN1, MANF, ELOVL6, MRPS15, TAF9B, PRKAA2, RAI14, LAS1L,
POGK, ULBP2, RAMP1, PREX1, CCDC69, DENND1B, LAMB1, TP53I11, ABLIM2, SALL2, SMAD3, RPP25, LRATD1, SEPTIN3, F5, HUNK, TGFBR3, SLC5A6, CDH19, DPYSL5, CD200, PLEKHB1, PSME1, TRIB2, PEA15,
SORL1, CA9, GSDME, PLP2, FN1, CSPG5, PRNP, GOLIM4, ZNF496, RDH14, ID2, SYT17, PGM1, NREP, ESPL1, ENTREP2, CSF1, VAMP8, TADA1, UGT2B15, NFASC, LRRC3B, GALNT15, TMEM98, STMN1,
TMPRSS2, CD47, ITGA6, CHST14, VAMP2, SNX17, HDAC6, CERCAM, PGCKA1, RECK, RAB39B, DDOST, RIMS4, NONO, NECTIN3, SMIM10L2B, ARHGEF39, KLF13, LGALS3BP, STAT5B, SUMO2, VASH1, RBM11, GDE1, TOP2A,
VWDE, EPHA10, YBX2, TXN2, TACR1, EEF1B2, PRDX1, SCML1, PRAF2, STXBP5L, SFRP1, RAB27A, ARMCX4, ACOD1, SORBS1, NEXMIF, DOCK10, KLF11, CLDND1, E2F8, C12orf75, CDC25A, ALMS1, NHSL1, RPIA,
FOXF2, ZNF595, IRF2BP2, ERO1B, BTBD3, PIR, TRAIP, FXYD5, GLB1L2, SERTAD4, BTG1, SCRN1, ILF2, TMSB15B, CHRNA3, HMGN2

Down-regulated or lower (531):
ABCA2, ABCB6, ABCF1, ABTB2, ACKR3, ACLY, ACO2, ACSL3, ADAM18, ADM2, ADRA2A, AFF1, AFF4, AJM1, AKAP8L, AKT2, ALDH6A1, ALG3, ALKBH8, ALOX15, ALPK3, ANK3, ANKRD11, ANKRD13A, ANKRD17,
ANKRD52, AP1B1, AP1S1, AP3D1, APOBEC3F, AQP3, ARF3, ARF6, ARG2, ARHGAP35, ARID2, ARID3A, ARID4A, ARL6IP4, ARLN, ASCC2, ATF6B, ATF7, ATG9A, ATP2C2, ATP9B, ATXN2, AZGP1, BAIAP2, BANK1,
BAZ2A, BCL2L13, BHLHA15, BICDL2, BLTP2, BMPR1B, BPTF, BRD2, BSG, C19orf25, C1QBP, C1QTNF6, C6orf132, CA12, CAB39L, CADM1, CALCOCO1, CASP8, CBFA2T2, CBR1, CCDC124, CCDC159, CCDC83, CCDC85C, CCND1,
CCNH, CDC37, CDK13, CDK19, CDK8, CEP70, CERK, CERS4, CES2, CFAP69, CFDP1, CGNL1, CHD3, CHD9, CILK1, CKB, CLIC1, CLIP1, CLK3, CLU, CNDP2, CNNM1, CNOT1, CNOT12, COBLL1,
COL6A1, CPLANE1, CRB3, CRISP3, CS, CSMD1, CSNK1E, CTTN, CUL4A, CUX1, CYP4F11, DAAM1, DCAF6, DDIT3, DDX24, DDX3Y, DEF6, DGLUCY, DHRS7, DHX38, DIP2A, DIP2B, DNAJA3, DNAJC1, DNAJC21,
DNAJC4, DNAJC5, DNAJC7, DNASE1, DPP9, DSPP, DST, DUS1L, DUSP16, DYRK1B, EARS2, EEF2, EFNA5, EFS, EIF3A, EIF4B, EIF4EBP2, EIF4G1, EIF5B, ELL2, ELOF1, ELOVL5, EME2, ENTPD4, EP300,
EPHA6, EPHX1, EPHX2, EPPK1, ERBB3, ERGIC1, ESRP2, FAHD1, FAM13A, FAM32A, FAM50B, FBRS, FBXL17, FGFRL1, FKBP11, FKBP5, FOXN3, FOXO3, FYRD1, FZR1, GALC, GASK1A, GATAD2A, GATD3, GCC2,
GDF15, GET4, GGCT, GHR, GLYR1, GNG5, GNPDA1, GOLGA2, GOLGA3, GOLGA4, GOLGB1, GOLM1, GPNMB, GPRIN2, GSE1, GSPT1, GTF2E1, GTF2F1, GTF3C1, GTPBP1, GUCY1A1, GUCY1B1, H1-0, H2AC11, H2BC11,
H2BC12, H2BC21, H2BC4, H3C7, H4C15, HCN2, HDLBP, HELZ, HERC3, HERPUD1, HIP1R, HIVEP1, HM13, HMG20B, HNRNPA2B1, HOMER2, HOOK2, HSPA1B, IGF1R, IGF2R, ILF3, INTS6, IQANK1, ISYNA1, JAG1,
JARID2, JUP, KARS1, KCNMA1, KCNN2, KDM4B, KIFC2, KL, KLKB1, KMT2C, KMT5A, KRT18, KRT8, LAD1, LAMA4, LAMC1, LARP1B, LARP7, LASP1, LENG8, LEO1, LIMCH1, LMBR1, LOC102724560, LOC112694756,
LONP1, LONRF1, LPAR3, LRATD2, LRBA, LRIG3, LRP12, LRRFIP1, MACROH2A1, MAP1B, MAP4K4, MAPK6, MARVELD1, MBNL1, MBNL2, MCCC1, MCCC2, MCMDC2, MCTP2, MDK, METTL14, MGRN1, MGST1, MINDY1, MKNK2,
MLPH, MLXIP, MMACHC, MMP16, MNT, MPV17L, MRI1, MRPS18B, MTERF4, MTSS2, MYCBP2, MYH10, MYH9, MYO10, MYO18A, MYO1E, NAALADL2, NAPSA, NBEAL1, NBR1, NCAM2, NCOA2, NCOR1, NDUFV3, NEBL,
NEDD4, NEDD4L, NFAT5, NFE2L1, NFIB, NFKB1, NHERF2, NIBAN1, NIBAN2, NINL, NIPAL3, NLGN4Y, NMNAT3, NMRAL1, NOB1, NOLC1, NOP14, NOTCH1, NPIPB13, NPIPB3, NPIPB5, NPNT, NUDT16, NUMA1, NUP93,
NXF2, OMA1, OS9, OSBP, PA2G4, PACSIN2, PARP10, PCCA, PCSK5, PDCD4, PDP2, PEG3, PES1, PGAM5, PGPEP1, PHF3, PIK3R2, PITPNM1, PLA2G4F, PLBD2, PLCB4, PLIN3, PLPP1, PLPP2, PNPLA7,
POLR1D, POLR3E, PPAN-P2RY11, PPFIA2, PPIL2, PPP1R12A, PPP2R5D, PPP3CA, PRKAA1, PROB1, PROSER1, PRPF40A, PRRC2B, PSTPIP2, PTPRM, PTPRS, PTTG1IP, PVR, PXDN, PYM1, R3HDM1, R3HDM2, RAB26, RAB3D, RAB5B,
RAB7A, RABEP2, RANBP10, RASL10B, RBM4, RBM47, RDH11, REX1BD, RGS2, RNF40, RNF6, RPF1, RPL9, RPS4Y1, RRP1B, RRP36, RSL1D1, RTL10, SAFB, SAP130, SBNO2, SEC11C, SEC31A, SEL1L3, SELENBP1,
SEMA3G, SEPTIN11, SERINC3, SETD7, SFTPA2, SH2D4A, SHC2, SIL1, SKIC2, SLAIN1, SLC12A6, SLC25A16, SLC35H1, SLC38A1, SLC39A8, SLC45A3, SLC7A1, SLC7A5, SLC7A8, SMAD1, SMARCA2, SMARCA4, SMARCC2, SMARCD2, SMIM3,
SNAP29, SNRNP35, SNRPD3, SNUPN, SORD, SPATA31H1, SPECC1L, SPON2, SPTBN2, SRRM2, ST13, ST3GAL1, STAP2, STEAP1, STEAP2, STK38, STUB1, SUOX, SUPT5H, SUPT6H, SYMPK, SYT7, TACC2, TAF15, TAOK3,
TAPBP, TARS3, TBC1D1, TBC1D10B, TBC1D24, TBL1Y, TCF25, TENT4B, TERF2IP, TFPI, THOC5, THRAP3, THRB, TIMM50, TJP1, TLCD2, TMBIM1, TMED3, TMEM184A, TMEM63B, TNFRSF19, TNRC18, TNRC6B, TOLLIP, TOM1,
TOM1L2, TOP1, TOX3, TPD52L1, TRAP1, TRIM14, TRIM26, TRIOBP, TRMU, TRPM2, TRPM4, TRUB2, TTC39A, TTLL12, TULP4, TXNRD2, UBE2V1, UBE4B, UFM1, UQCRC2, UQCRFS1, USP32, USP54, VCY1B, VEZT,
VGLL4, VPS4A, VPS52, WNK1, WWP2, XPNPEP3, XRCC6, YTHDC1, YWHAE, ZBTB16, ZC3H13, ZC3H7B, ZC3HAV1, ZFAND3, ZFHX3, ZFY, ZFYVE21, ZMYND8, ZNF217, ZNF43, ZNF462, ZNF512, ZNF528, ZNF544, ZNF605,
ZNF610, ZNF66, ZNF677, ZNF793, ZNF880, ZNF891

Study: GSE147876, GSE147877
